# MGS19 Murine hindlimb age7d mdx v ctl PMID 12874102

Organism: Mus musculus
Source: Enrichr library SysMyo Muscle Gene Sets
Set type: genes differentially expressed in disease samples or models against controls
Resource: http://sys-myo.rhcloud.com/

Down-regulated or lower (19):
Cd24a, AC151712.4, Slc4a1, Col11a1, Timp1, Tnc, Spp1, Ngp, Ca2, S100a9, Camp, Mmp9, Ibsp, S100a8, Mmp13, Lyl1, Gadd45b, Alpl, Myh3

Study: PMID:12874102
